# ZNF776

Organism: Homo sapiens
Source: CM4AI KOLF21J CRISPRi Gene Perturbation Atlas, Harmonizome

Up-regulated genes (217):
ACTR3C, ADAM2, AGPAT1, AGT, AMPD1, ANGPTL3, ANKRD17, APLN, APOBEC3H, APOC2, ARB2A, ARG2, ASB4, ATOH7, ATP7B, AWAT1, BARHL1, BDKRB1, BIN2, C1orf146, C1orf162, C2CD4D, C3orf22, C6, C9orf57,
CACNG2, CACNG3, CARD18, CCDC154, CCDC166, CCR6, CCT6B, CD19, CD6, CD8B, CDKN1C, CDKN2A, CELA1, CH25H, CHRND, CLDN14, CLDN9, CLEC5A, CNTFR, CPLX3, CPO, CRYBB3, CSF1, CSNK1G3, CYP2C19,
CYP3A43, DAB1, DCLRE1A, DDHD1, DDX6, DLL4, DNAI7, DNTT, DOC2B, DOCK1, DPH3, DUSP29, EMID1, ERICH6B, ERVV-1, ETV2, EZHIP, FAM162B, FAM228A, FAM9B, FANK1, FBLIM1, FBXO47, FCAR, FFAR4,
FOXD1, FOXI3, FUT6, GABRA1, GALR3, GARIN6, GJA10, GLRB, GOLGA8M, GP5, GPR22, GTF2H1, GUCY1A1, H2BC3, H3-5, HES2, HGD, HLA-DQB2, HNF1A, HORMAD1, HOXB1, HTR1A, IER5L, IGIP, IL2RA,
IL5RA, INHBC, IRX1, KAT5, KIAA0319L, KLHL40, KRABD5, LAMB1, LHX6, LOC112694756, LOC122455342, LOC124903317, LOC124906010, LRG1, LRIT3, LRRC31, LY6K, MAGEA9B, MBOAT4, MGAT4D, MGP, MMP3, MRGPRX2, MROH7, MRPS10,
MRPS24, MS4A13, MUC17, MYO1E, MYOT, NANOS2, NLRP9, NMD3, NMUR1, NOL12, NOP9, NPIPA1, NR0B1, NT5C1B, NTN3, NUP160, NUTM2D, OLAH, OR10H5, OR2A14, OR2D2, OR52E5, OR6C1, OSR2, OVOL1,
P2RY13, PCDHA8, PCDHGB4, PF4V1, PIK3R6, PITPNM1, PLA2G4D, PLAGL2, PLGLB1, PNPLA6, POLR3G, PPT2, PRDM16, PRKAG3, PSMA8, PSMD1, PTPRE, PYGL, R3HDML, RAB44, RAB5C, RANBP3L, RAPSN, RAX, RBBP8NL,
RBP4, RGMB, RHOXF2, RNF39, RSPH10B, SART1, SELENOP, SERPINB4, SHISA8, SLC22A16, SLC30A4, SLC5A9, SLCO1B3, SLFN12L, SLITRK1, SNRNP35, SOFU1, SPATA13, SPATA9, SPATC1, SPECC1, SPMAP1, STK26, TAP1, TAS2R10,
TH, TMEM119, TMEM248, TMEM74B, TNIP3, TRH, TRHR, TUBA3E, TXNDC5, UGT1A8, UQCC2, WFDC11, ZIM2, ZNF24, ZNF541, ZNF597, ZNF750
